ZNA MCF7 30uM-12hrs GSE59251
Homo sapiens, Enrichr library RNA-Seq Disease Gene and Drug Signatures from GEO

Study: GSE59251
Set type: genes differentially expressed between conditions of a GEO RNA-seq study
Resource: http://www.ncbi.nlm.nih.gov/geo/

Up-regulated or higher (498):
AARS1, ABCA3, ABCC1, ABCC3, ABLIM1, AC240274, ADAM17, ADGRG1, AFF4, AHCYL1, AKR1C2, ALAS1, ALCAM, ALDH1L2, AMOTL2, AMZ2, ANKRD11, ANO6, APP, ARCN1, AREG, ARFGEF3, ARHGEF2, ASAP1, ASNS,
ASPH, ASS1, ATAD1, ATF3, ATF4, ATF6, ATG13, ATP2C2, ATP8B1, ATXN1, ATXN2L, AZIN1, B4GALT1, BCAT1, BCL2L13, BLTP3A, BLVRB, BOD1, BTG2, CALCOCO2, CALU, CAMK2D, CANX, CARS1, CAST,
CBS, CCNB1IP1, CCNI, CCPG1, CD24, CD44, CD55, CDC42BPB, CDKN1A, CEBPB, CEBPG, CFAP36, CHD6, CIRBP, CLCN3, CLDN4, CLGN, CLIC4, CLIP1, CLU, CNBP, COBLL1, COG5, COL12A1, COPB1,
COPG1, COX7A2L, CRTAP, CSDE1, CSNK1A1, CSRP1, CTNNA1, CTSA, CTSL, CYP1B1, DDIT3, DDIT4, DDOST, DDR1, DHRS2, DNAJA3, DNAJB9, DNAJC10, DNASE2, DSG2, DTD1, DTNA, DUSP4, DYNC1H1, ECPAS,
EDEM1, EEF1A2, EEF1G, EEF2, EEIG1, EEIG2, EIF1, EIF2S2, EIF2S3, EIF3A, EIF3C, EIF3E, EIF3H, EIF4A2, EIF4B, EIF4EBP1, EIF4G3, ELF3, ENAH, ENPP1, EPAS1, EPB41, EPRS1, ERBB3, ERN1,
ERO1A, ERP44, ERRFI1, ESRP1, ESYT1, ETS2, FADS1, FAM107B, FNDC3B, FOXO3, FTH1, FTH1P15, FTL, G6PD, GAB2, GADD45A, GARS1, GCLC, GDF15, GFPT1, GHITM, GNS, GOLGA2, GOLGA4, GOLGA5,
GOLGB1, GOT1, GPBP1L1, GPT2, GRB10, GRINA, GRN, GTF2H3, GTPBP2, HAX1, HDLBP, HECTD1, HERPUD1, HEXA, HIF1A, HK2, HLA-A, HLA-C, HLA-E, HOMER2, HSP90B1, HSPA13, HSPA5, HSPA9, HSPB1,
HSPB8, HUWE1, HYOU1, IARS1, IBTK, IDH1, IER3, IFRD1, IGF2R, IMPACT, JMJD1C, KCNK15, KDM4A, KDM5B, KLHL12, KLHL5, KMT2A, KRT80, LAMC1, LAMP3, LAPTM4A, LARP1, LARP6, LARS1, LCN2,
LETMD1, LGALS3, LHFPL2, LIMCH1, LMAN1, LONP1, LOXL2, LRPPRC, LRRC75A, LRRC8D, LTAP1, MAGED2, MAL2, MAN2A1, MAP1B, MAP1LC3B, MAP4, MAPK6, MARF1, MARS1, MBNL2, MCFD2, MDK, ME1, MED13,
MED13L, MGST1, MIA2, MKNK2, MOCOS, MT1F, MT1X, MT2A, MTDH, MTHFD1L, MTHFD2, MTRNR2L12, MTRNR2L8, MTSS2, MXI1, MYC, MYH14, MYO5A, MYOF, NACA, NAGK, NAMPT, NARS1, NBEAL1, NBPF1,
NBR1, NCKAP1, NCOA3, NEBL, NEU1, NFE2L1, NIBAN1, NIPSNAP1, NOLC1, NOMO1, NOMO3, NOP53, NQO1, NR1D2, NRCAM, NUCB2, NUFIP2, NUPR1, OCRL, OGA, OPTN, OS9, OSTC, P4HA1, P4HA2,
PABPC1, PAIP1, PAK2, PALLD, PCK2, PDCD4, PDIA3, PFDN4, PHF20L1, PHGDH, PIK3C2A, PIK3R3, PJA2, PKN1, PLA2G12A, PLD3, PLEKHH2, PNPO, PNRC1, PPM1E, PPP4R3B, PRELID3B, PREPL, PRKCSH, PRNP,
PRRC2C, PSAP, PSPH, PTP4A1, PTP4A2, PTPN11, PTPN12, PTPRK, PVR, PYCR1, PYGB, R3HDM2, RAB10, RAB39B, RAB6A, RACK1, RAP1GAP, RB1CC1, RBCK1, RCC2, RCN1, RFX5, RGS16, RHOQ, RMND5A,
RNF114, RNF145, RNF185, RNF187, RNF19A, RNF41, RP11-466H18, RPL10, RPL10A, RPL12, RPL13A, RPL14, RPL17, RPL19, RPL22, RPL23, RPL26, RPL3, RPL30, RPL31, RPL36A, RPL37, RPL4, RPL7, RPN1,
RPS11, RPS12, RPS18, RPS25, RPS27, RPS6, RPS8, RSL1D1, RSL24D1, RTL8A, RUSF1, S100A14, SARS1, SCRN1, SDCBP, SEC22B, SEC23B, SEC31A, SEC63, SEL1L, SEL1L3, SEPHS2, SERINC1, SERINC3, SERP1,
SESN2, SETD5, SEZ6L2, SH3KBP1, SHMT2, SIAH2, SINHCAF, SLC11A2, SLC16A1, SLC1A4, SLC1A5, SLC20A1, SLC25A36, SLC25A6, SLC30A1, SLC31A1, SLC33A1, SLC35F6, SLC39A7, SLC3A2, SLC44A1, SLC4A7, SLC6A9, SLC7A1, SLC7A11,
SLC7A2, SLC7A5, SLC9A1, SMG1, SNHG32, SOX4, SPATS2L, SPIRE1, SQSTM1, SRP72, SRXN1, SSR1, SSR3, STAG2, STC2, STK40, STRBP, STT3A, STX16, STX3, SUMF2, TARS1, TASOR2, TAX1BP1, TBC1D16,
TBC1D5, TBL1X, TCEA1, TCEAL4, TES, TFE3, TFRC, TLK2, TMBIM6, TMED2, TMEM106B, TMEM123, TMEM267, TMEM43, TMSB10, TMSB4X, TNFRSF10B, TNFRSF21, TOM1L1, TOMM20, TOP2B, TP53, TPD52L1, TPT1, TRIB3,
TRIM16, TRIM16L, TRIM2, TRIM37, TRPM7, TSC22D1, TSC22D3, TSEN15, TSKU, TSPYL2, TTC17, TXNDC5, TXNIP, TXNRD1, UBC, UBE2E1, UBE2H, UBR4, UBR5, UGT1A6, UNC5B, USO1, USP32, USP8, VAT1,
VEGFA, VGLL4, WAC, WARS1, WIPI1, WNK1, WSB1, XIAP, XPC, XPO5, XPOT, YARS1, YME1L1, YPEL5, ZDHHC9, ZFAND1, ZFAND3, ZKSCAN1, ZMYM2, ZMYND8, ZNF146, ZNF217, ZNF664

Down-regulated or lower (498):
AC010970, ACLY, ACSL3, ACTB, ACTG1, ACTN1, ADIPOR2, ADRM1, AGR2, AGRN, AHSA1, AKT1, ALDOA, ALYREF, AMD1, ANKRD52, ANLN, ANXA6, AP1B1, AP2M1, APRT, ARF1, ARF3, ARHGAP11A, ARHGDIA,
ARL6IP1, ARPC4, ASF1B, ATAD2, ATP1A1, ATP5F1A, ATP5F1B, ATP5F1C, ATP5F1E, ATP5MC3, ATP5MG, ATP5PB, AURKA, BANF1, BCAS3, BCLAF1, BIRC5, BMP7, BOP1, BRI3BP, BRIP1, BUB1, BUB3, BZW1, CACYBP,
CALM1, CALM2, CALM3, CAND1, CAP1, CAPZB, CBX3, CCNA2, CCNB1, CCNF, CCT2, CCT3, CCT4, CCT5, CCT6A, CCT7, CCT8, CD47, CD9, CDC20, CDC42, CDCA3, CDCA5, CDCA8, CDK1,
CDK2AP1, CDKN3, CDV3, CELSR2, CENPB, CENPN, CEP55, CFL1, CHCHD2, CHMP1A, CKAP5, CKS2, CLEC3A, CLIC1, CLTC, COL3A1, COMT, COX4I1, COX7B, CS, CSE1L, CYB5B, CYC1, CYCS, DBI,
DCPH1, DDB1, DDX23, DDX24, DDX39A, DDX39B, DDX3X, DDX5, DEK, DHCR24, DHCR7, DHFR, DHX15, DHX9, DIAPH1, DKK1, DLGAP5, DNAJA1, DNMT1, DSTN, DYNLL1, EBP, ECHS1, ECT2, EEF1D,
EGLN3, EID1, EIF1AX, EIF3B, EIF4A1, EIF4A3, EIF4EBP2, EIF4G1, EIF4G2, EIF4H, EIF5A, ELAPOR1, EMP2, ENO1, ESRP2, EWSR1, FANCI, FASN, FDFT1, FDPS, FEN1, FKBP4, FLNA, FOXM1, FTSJ3,
FUS, GAPDH, GATA3, GDI2, GINS1, GINS2, GLUL, GNAS, GNB2, GOT2, GSTM3, GTF2I, H1-0, H1-10, H2AJ, H2AX, H2AZ1, H3-3A, H3-3B, HDAC1, HDGF, HK1, HMGA1, HMGB1, HMGB2,
HMGB3, HMGCS1, HMGN1, HMGN2, HMMR, HNRNPA1, HNRNPA2B1, HNRNPA3, HNRNPAB, HNRNPC, HNRNPD, HNRNPDL, HNRNPF, HNRNPH1, HNRNPH2, HNRNPK, HNRNPM, HNRNPR, HNRNPU, HNRNPUL1, HP1BP3, HSBP1, HSP90AA1, HSP90AB1, HSPA1A,
HSPA1B, HSPA4, HSPA8, HSPD1, HSPE1, HSPH1, IDH2, IDI1, ILF2, ILF3, INF2, INSIG1, IPO4, IRAK1, ISOC1, JPT1, JPT2, KIF11, KIF20A, KIF22, KIF23, KIF2C, KIF4A, KIFC1, KPNA2,
KPNB1, KRT18, KRT19, KTN1, LAPTM4B, LDHA, LLGL2, LMNB1, LMNB2, LRRC59, LY6E, MACROH2A1, MARCKSL1, MAT2A, MATN2, MATR3, MAZ, MCCC2, MCM2, MCM3, MCM4, MCM6, MCM7, MDH2, MEA1,
MGP, MIF, MKI67, MORF4L1, MRFAP1, MRPL51, MT-ATP6, MT-CO1, MT-CO2, MT-CO3, MT-CYB, MT-ND4, MTCH1, MTHFD1, MYBL2, MYL12B, MYL6, NACC1, NCAPD2, NCAPG, NCAPG2, NDC80, NDUFS3, NECTIN2, NELFCD,
NHERF1, NHERF2, NME1, NME2, NOC2L, NOL11, NONO, NOP56, NPM1, NR2F2, NT5DC2, NUCKS1, NUCLEOLIN, NUDT21, NUSAP1, OAZ1, PA2G4, PAICS, PARP1, PCBP1, PCNA, PDXK, PEBP1, PFKL, PFN1,
PFN2, PGAM1, PGRMC1, PHB1, PIAS3, PKM, PLK1, PLK2, PLXNB2, POLE3, PPIA, PPM1G, PPP1CA, PPP1CC, PPP2CA, PPP2R1A, PPP3CA, PPP4C, PPT1, PRC1, PRDX1, PRDX2, PRELID1, PREX1, PRMT1,
PRR11, PSMA3, PSMA4, PSMA5, PSMA6, PSMA7, PSMB1, PSMB2, PSMB4, PSMB5, PSMC1, PSMC3, PSMC5, PSMC6, PSMD1, PSMD11, PSMD12, PSMD2, PSMD3, PSMD6, PSMD7, PSMD8, PTBP1, PTGES3, PTMA,
PTPA, PUF60, RAB1B, RACGAP1, RAD21, RAE1, RAN, RANBP1, RANGAP1, RAP2C, RBBP7, RBM8A, RBMX, RCC1, RECQL4, RET, RP11-673C5, RPL13, RPL15, RPL27, RPL35, RPL6, RPL7L1, RPL8, RPLP0,
RPLP1, RPS10, RPS16, RPS2, RPS26, RPS3, RPS3A, RPS5, RPS6KB1, RPS7, RPS9, RPSA, RRM1, RRM2, S100A10, SACK1D, SAPCD2, SCD, SCRIB, SDHA, SELENOT, SERBP1, SET, SF3B2, SF3B3,
SFPQ, SH3BGRL, SKA2, SKP1, SLC25A1, SLC25A3, SLC25A39, SLC25A5, SLC39A6, SLC39A8, SMARCD2, SMC1A, SMC4, SNRNP70, SNRPB, SNRPD3, SNRPG, SPAG5, SPDEF, SPTSSB, SQLE, SREBF1, SRRT, SRSF1, SRSF2,
SRSF3, SRSF5, SRSF6, SRSF7, SSRP1, ST14, STARD10, STARD7, STIP1, STMN1, STRA13, SUB1, SUMO3, SYNCRIP, SYNGR2, SYT12, SZRD1, TACC3, TAGLN2, TARDBP, TCP1, TFAP2C, TFDP1, TFF1, TIMELESS,
TK1, TMPO, TOMM40, TOMM6, TOP2A, TPBG, TPI1, TPM3, TPX2, TRA2B, TRIM28, TRIR, TSEN34, TSPAN13, TTK, TUBA1B, TUBA1C, TUBB, TUBB4B, TUBB6, TUBG1, TYMS, U2AF2, UBA1, UBB,
UBE2C, UBE2D3, UBE2L3, UBE2N, UBE2S, UBE2V1, UBTF, USP5, VCP, VDAC1, WDR1, XBP1, XPO1, XRCC5, XRCC6, YBX1, YWHAB, YWHAE, YWHAQ, YWHAZ, ZFP36L2, ZNF207, ZWINT
